CPC014 PC3 6H-BRD-K68174511-10.0
Homo sapiens, Enrichr library LINCS L1000 Chem Pert

Set type: genes differentially expressed after treatment with a drug or compound
Resource: https://clue.io/

Up-regulated or higher (132):
- AAK1 (AP2 associated kinase 1)
- ACTG1 (actin gamma 1)
- ADCYAP1 (adenylate cyclase activating polypeptide 1)
- AGK (acylglycerol kinase)
- AMACR (alpha-methylacyl-CoA racemase)
- ANGEL2 (angel homolog 2)
- ANGPT2 (angiopoietin 2)
- ANK1 (ankyrin 1)
- AP1S1 (adaptor related protein complex 1 subunit sigma 1)
- AP2S1 (adaptor related protein complex 2 subunit sigma 1)
- APEX1 (apurinic/apyrimidinic endodeoxyribonuclease 1)
- APOBEC3A (apolipoprotein B mRNA editing enzyme catalytic subunit 3A)
- APOE (apolipoprotein E)
- ARF6 (ARF GTPase 6)
- ARG2 (arginase 2)
- ARHGAP12 (Rho GTPase activating protein 12)
- ARID1A (AT-rich interaction domain 1A)
- ASCL1 (achaete-scute family bHLH transcription factor 1)
- ATF2 (activating transcription factor 2)
- ATF4 (activating transcription factor 4)
- ATP2C1 (ATPase secretory pathway Ca2+ transporting 1)
- AZI2 (5-azacytidine induced 2)
- BTN2A2 (butyrophilin subfamily 2 member A2)
- C11orf71 (chromosome 11 open reading frame 71)
- CA14 (carbonic anhydrase 14)
- CA3 (carbonic anhydrase 3)
- CA4 (carbonic anhydrase 4)
- CACNG5 (calcium voltage-gated channel auxiliary subunit gamma 5)
- CALD1 (caldesmon 1)
- CAPG (capping actin protein, gelsolin like)
- CAPN10 (calpain 10)
- CAPN6 (calpain 6)
- CCDC106 (coiled-coil domain containing 106)
- CCDC59 (coiled-coil domain containing 59)
- CCL25 (C-C motif chemokine ligand 25)
- CCR9 (C-C motif chemokine receptor 9)
- CDC20 (cell division cycle 20)
- CEP164 (centrosomal protein 164)
- CEP76 (centrosomal protein 76)
- CETN1 (centrin 1)
- CFH (complement factor H)
- CHD4 (chromodomain helicase DNA binding protein 4)
- CHRNG (cholinergic receptor nicotinic gamma subunit)
- CLCNKB (chloride voltage-gated channel Kb)
- CLEC4A (C-type lectin domain family 4 member A)
- CMPK1 (cytidine/uridine monophosphate kinase 1)
- COL10A1 (collagen type X alpha 1 chain)
- COL1A1 (collagen type I alpha 1 chain)
- CPD (carboxypeptidase D)
- CPNE3 (copine 3)
- CRCT1 (cysteine rich C-terminal 1)
- CRTC3 (CREB regulated transcription coactivator 3)
- CRY2 (cryptochrome circadian regulator 2)
- CSTF2T (cleavage stimulation factor subunit 2 tau variant)
- CTSB (cathepsin B)
- CYP2E1 (cytochrome P450 family 2 subfamily E member 1)
- DCTD (dCMP deaminase)
- DMTF1 (cyclin D binding myb like transcription factor 1)
- DNTTIP2 (deoxynucleotidyltransferase terminal interacting protein 2)
- DPM2 (dolichyl-phosphate mannosyltransferase subunit 2, regulatory)
- DSTN (destrin, actin depolymerizing factor)
- DUSP22 (dual specificity phosphatase 22)
- EDA (ectodysplasin A)
- EFCAB11 (EF-hand calcium binding domain 11)
- EHD2 (EH domain containing 2)
- EIF1AX (eukaryotic translation initiation factor 1A X-linked)
- EIF4B (eukaryotic translation initiation factor 4B)
- ENDOU (endonuclease, poly(U) specific)
- EPAS1 (endothelial PAS domain protein 1)
- ERBB3 (erb-b2 receptor tyrosine kinase 3)
- ERVMER34-1 (endogenous retrovirus group MER34 member 1, envelope)
- FBLN1 (fibulin 1)
- FOXC2 (forkhead box C2)
- FOXN3 (forkhead box N3)
- FOXRED2 (FAD dependent oxidoreductase domain containing 2)
- FRY (FRY microtubule binding protein)
- FXN (frataxin)
- FZD1 (frizzled class receptor 1)
- GLUL (glutamate-ammonia ligase)
- GNB1L (G protein subunit beta 1 like)
- GPC1 (glypican 1)
- GPR107 (G protein-coupled receptor 107)
- GTPBP1 (GTP binding protein 1)
- GUF1 (GTP binding elongation factor GUF1)
- GYS1 (glycogen synthase 1)
- GZMA (granzyme A)
- H2BC8 (H2B clustered histone 8)
- HDAC6 (histone deacetylase 6)
- HFE (homeostatic iron regulator)
- HIGD1B (HIG1 hypoxia inducible domain family member 1B)
- HIGD2A (HIG1 hypoxia inducible domain family member 2A)
- HLA-C (major histocompatibility complex, class I, C)
- HSD17B11 (hydroxysteroid 17-beta dehydrogenase 11)
- ICA1 (islet cell autoantigen 1)
- INTS3 (integrator complex subunit 3)
- ITGBL1 (integrin subunit beta like 1)
- JAG2 (jagged canonical Notch ligand 2)
- JPT2 (Jupiter microtubule associated homolog 2)
- KCNMA1 (potassium calcium-activated channel subfamily M alpha 1)
- KRT84 (keratin 84)
- MISP (mitotic spindle positioning)
- NFATC3 (nuclear factor of activated T cells 3)
- NOS3 (nitric oxide synthase 3)
- NOSIP (nitric oxide synthase interacting protein)
- NOTCH1 (notch receptor 1)
- NPAT (nuclear protein, coactivator of histone transcription)
- NPHP4 (nephrocystin 4)
- NR1I2 (nuclear receptor subfamily 1 group I member 2)
- PDE4DIP (phosphodiesterase 4D interacting protein)
- PRCP (prolylcarboxypeptidase)
- PRG4 (proteoglycan 4)
- PSMA7 (proteasome 20S subunit alpha 7)
- PSRC1 (proline and serine rich coiled-coil 1)
- PTK2B (protein tyrosine kinase 2 beta)
- PTMA (prothymosin alpha)
- PUF60 (poly(U) binding splicing factor 60)
- REG1CP (regenerating family member 1 gamma, pseudogene)
- RELB (RELB proto-oncogene, NF-kB subunit)
- RERGL (RERG like)
- RGS5 (regulator of G protein signaling 5)
- RHO (rhodopsin)
- SHB (SH2 domain containing adaptor protein B)
- SMC1A (structural maintenance of chromosomes 1A)
- TBXA2R (thromboxane A2 receptor)
- TCP11L1 (t-complex 11 like 1)
- TLCD3A (TLC domain containing 3A)
- TPI1 (triosephosphate isomerase 1)
- TRAPPC3 (trafficking protein particle complex subunit 3)
- TRIB3 (tribbles pseudokinase 3)
- UGGT1 (UDP-glucose glycoprotein glucosyltransferase 1)
- VAV3 (vav guanine nucleotide exchange factor 3)
- ZNF329 (zinc finger protein 329)

Down-regulated or lower (120):
ABCD2 ACTR5 ACYP2 ADCK2 ADRB2 AGGF1 AHNAK ALAD AMPD1 AP3S2 AREG ARHGAP25 ARL2BP ASB8 ATP6V0A2 B3GALT1 BBS4 BGN BMP1 BRF1 BTC BTD BTF3P11 CASP3 CBR3
CCND3 CCNF CCPG1 CCT8 CD86 CEP135 CETP CHST3 CILP COBLL1 COL11A2 COL8A1 COLGALT2 COMT COPB2 COPS8 CREBBP CRK CRYZL1 CSRNP2 CSRP2 CYLC1 CYP27B1 DCTN5 DDX6
DEPDC5 DHRS2 DIAPH2-AS1 DLK2 DNPH1 DPP6 DPY19L2P2 DPYD DSG2 DTNB DVL3 EED EIF4A1 ENSA ERC2 ESRP2 EVA1B FAM120A FASTKD1 FERMT2 FIRRM FKBP4 FKBP8 GABRR2 GDI2
GFI1B GOLGB1 GRK3 H1-1 H3C11 HGS HHEX HLA-DMA HROB HSPH1 ICAM1 IFRD2 KNOP1 LDHC LINC01565 LPGAT1 MELK METTL4 MYO1F NAXD NCK2 NRP1 NUP133 OXCT1 P4HTM
PLP1 PLS3 PSMC6 PTK2B PTPN13 RGS5 RIGI RIMS2 RNASEH2A RPL39L RPN1 SERPINB3 SIRT5 SLC38A6 SOD2 SPINK2 SRC SRPK3 STAT5B TRIM2
